# A549 ABEXINOSTAT 1ΜM 72H

Organism: Homo sapiens
Source: Enrichr library Sciplex Drug Perturbation Signatures 2025
Set type: genes differentially expressed after treatment with a drug or compound
Resource: https://jaspar.elixir.no/

Up-regulated or higher (500):
AAK1, ABTB2, ABTB3, ACBD6, ACSL4, ACTG1, ACTR2, ACVR2A, ACYP2, ADAM22, ADGRG6, ADGRL1, AFF1, AFG2A, AGAP1, AGTPBP1, AHCYL2, AHNAK2, AKAP13, AKR1B1, AKT3, AMN1, ANKIB1, ANKRD27, ANXA1,
AP1S3, APBB2, APLP2, APP, ARF4, ARHGAP12, ARHGAP26, ARHGAP32, ARHGAP9, ARHGEF12, ARID4A, ARID5B, ARL15, ARL4C, ARMH1, ATP1B1, ATP2B1, ATP2B4, ATP6AP2, ATP6V0A1, ATP8B1, ATRNL1, ATXN2, AUTS2, B4GALT5,
BABAM2, BCAM, BCL2L1, BICD1, BICDL1, BIRC3, BMERB1, BOD1L1, BORCS5, BTG1, C3, CA8, CADM1, CADM2, CALR, CAMK1D, CAPZB, CATSPER2, CAVIN1, CCDC57, CCDC88A, CCNYL1, CD151, CD46, CDC42BPA,
CDC50A, CDH2, CDK6, CDKL5, CEMIP2, CEP290, CEP350, CFAP44, CHD1, CHGB, CHST11, CLSTN1, CLU, CMTM8, CNKSR3, COA1, COL4A6, CPEB3, CPEB4, CPM, CREB5, CRIM1, CRK, CSNK2A2, CSPP1,
CSTPP1, CTSA, CTSB, CUX1, CXADR, CXXC1, CYP24A1, CYTH1, DAAM1, DCAF7, DCBLD2, DENND4A, DENND4C, DNAH14, DNAJC1, DNAJC22, DNER, DNM3, DOCK3, DOCK4, DOCK5, DPYD, DSG2, DST, EDA,
EEF2, EGFR, EGR1, EIF4G3, ELL2, EML4, EML6, ENAH, ENOX1, ENSA, EPAS1, EPN2, ERC2, EVI5, EXOC6B, EXT1, FAAH2, FAM107B, FAM13B, FAT1, FBN2, FBXL18, FBXL20, FBXL7, FBXO21,
FGD6, FGFR1, FHIT, FMN2, FMNL2, FN1, FNDC3B, FOS, FOXO1, FRMD5, FRYL, FSCN1, FSTL4, GABRB3, GALNT2, GCC2, GDA, GDE1, GLS2, GMCL1, GNPTAB, GOLGA4, GOLGB1, GPHN, GRB2,
GRN, GSR, GSTP1, H2AZ2, H3-3B, HABP4, HADHA, HECTD4, HERC1, HIF1A, HIP1, HIVEP3, HLCS, HLTF, HOMER2, HS2ST1, HSP90B1, HSPA5, IER3, IGF1R, IGF2BP2, IGF2R, IL18, IL6ST, IQCJ-SCHIP1,
IRAK2, ITGA2, ITGA3, ITGA6, ITGAV, ITGB1, ITPRID2, KCNH7, KCNQ3, KDM5B, KHDRBS1, KIDINS220, KIF5C, KLHL24, KLHL29, KMT2C, KPNA6, KRT20, KTN1, LCOR, LIMCH1, LIPH, LRPPRC, LRRC58, LRRFIP1,
LTBP4, LUZP1, LYST, MACROD2, MAML2, MAP1B, MAP2K4, MAP3K1, MAP3K14, MAP3K5, MAPT, MARCKS, MARK3, MAVS, MBNL1, MBOAT2, MDM2, MED12L, MED13L, MEF2A, MEGF8, MEIS2, METAP2, METTL15, MGAT5,
MICU1, MIDEAS, MKLN1, MKNK2, MLEC, MMAB, MPP2, MRPL13, MSN, MTCL1, MTDH, MYCBP2, MYH9, MYO1B, MYO1E, MYO9A, NABP1, NBEA, NCAM1, NCEH1, NCOA3, NCOA7, NEBL, NEK1, NHS,
NKD1, NOSIP, NR3C1, NR6A1, NSMCE2, NTS, NXN, OLA1, OS9, OSBPL3, OSBPL8, OTUD7A, PALLD, PARD3, PARD3B, PAWR, PBX1, PCLO, PCM1, PCNX2, PCSK1N, PCSK5, PCYOX1, PDE4B, PDK4,
PDZD8, PEG10, PGM2L1, PHF14, PHLDB2, PICALM, PIGM, PKM, PLA2G4A, PLCB1, PLD3, PLEKHA5, PLEKHH2, PLEKHM3, PLOD2, PON2, POU2F1, PPCDC, PPFIBP1, PPM1E, PPM1G, PPP1R12B, PPP1R21, PPP3CA, PRAG1,
PRICKLE1, PRKCSH, PRKD2, PRKN, PRRC2C, PRSS23, PRXL2A, PSD3, PSME4, PTBP3, PTEN, PTGR1, PTGS2, PTK2, PTTG1IP, RAB11FIP1, RAB31, RAB3B, RABGAP1L, RACK1, RAD51B, RALGAPA1, RALGAPA2, RB1CC1, RBM15,
RBM20, RDX, RERE, RHOBTB1, RIMS2, RNF24, RNF43, ROBO1, ROCK2, RORA, RPL11, RPL13A, RPL18, RPL28, RPL3, RPL37, RPL8, RPS11, RPS16, RPS18, RPS3, RPS5, RPS6, RPS6KA5, RPS6KC1,
RTN3, RTN4, SAMD12, SAMD4A, SARAF, SBNO1, SDK1, SECISBP2L, SEL1L, SELENOI, SEMA3A, SEMA3C, SEPTIN10, SEPTIN11, SERINC5, SERPINE2, SEZ6L2, SFMBT2, SFTPA2, SH3PXD2B, SKIC3, SLC17A5, SLC23A1, SLC2A13, SLC35D4,
SLC35F5, SLC38A2, SLCO3A1, SLFN5, SLIT3, SLMAP, SMAD2, SMAD3, SMC6, SMYD3, SNAPC1, SNX29, SORBS1, SOX4, SPATA17, SPIRE1, SPRED1, SPRED2, SPTBN1, SRGAP1, SRPK2, SSBP2, SSBP3, SSR1, ST6GALNAC3,
STAT3, STAU1, STC1, STK33, STRBP, STT3B, STX8, STXBP5, SYAP1, SYNJ2BP, SYT1, TAC4, TANC1, TANC2, TANK, TAOK3, TASP1, TAX1BP1, TBC1D1, TBL1XR1, TCF7L2, TEAD1, TESC, TFPI2, TGFB2,
TGFBI, TGIF1, TGM2, TGOLN2, TIAM1, TIMP2, TJP1, TMBIM6, TMEFF2, TMEM106B, TMEM123, TMEM245, TMTC2, TNFSF15, TNIK, TOM1L2, TPT1, TSPAN14, TSPAN5, TTC3, TUSC3, TXNIP, TXNRD1, TYW1B, UACA,
UBE2E2, UBE2H, UNC13A, UNC5D, URB1, USP32, USP34, USP53, USP9X, VCL, VEZT, VMP1, VPS13A, WDPCP, WDR25, WIPF2, WWC3, XPR1, YWHAB, ZFP36L1, ZMAT4, ZMYND8, ZNF367, ZSWIM5, ZSWIM6

Down-regulated or lower (500):
AATF, ABCC1, ABCC2, ABCC3, ABCC4, ABR, ACACA, ADCY8, AGR2, AK1, AKAP10, AKR1B10, AKR1C1, AKR1C2, AKR1C3, ALDH1A1, ALDH3A1, ALDH3B1, ALG8, ANKRD44, ANLN, ANP32A, ANP32B, ANXA13, ANXA2,
ANXA4, ANXA7, AOPEP, ARFGEF2, ARHGAP11B, ARHGAP24, ARID1A, ARID1B, ARID4B, ASH1L, ASPH, ASPM, ASXL2, ATAD2, ATE1, ATP2A2, ATRX, ATXN1, AVEN, AVL9, AXL, B4GALT4, BAIAP2L1, BAZ1B, BAZ2B,
BCAS3, BHLHE40, BICRAL, BMPR1B, BPTF, BRAF, BRCA1, C5, CA12, CACNA1D, CACNA2D1, CAMK2D, CCT4, CD109, CD44, CD99L2, CDC27, CDK12, CDKAL1, CDR2, CELF1, CELSR1, CEMIP, CENPF, CENPP,
CEP128, CHD1L, CHD3, CHORDC1, CKAP5, CLIP1, CNTN1, CNTNAP3, CNTNAP3B, COL5A2, COMMD1, COP1, CP, CPEB2, CPLX2, CREBBP, CSGALNACT1, CTBP2, CTCF, CTSL, CUEDC1, CYB5B, CYRIB, DAPK1, DARS1,
DCAF1, DDX52, DDX56, DENND5B, DHDDS, DHRS3, DIAPH2, DIAPH3, DIP2B, DNAAF9, DNM1, DNM2, DNMT3A, DOCK10, DPP8, DRC8, DSTN, E2F3, ECPAS, EFNA5, EGLN1, EHBP1, EIF2S2, EIF4B, ELF3,
ELMO1, ENO1, ENOSF1, ENTPD5, EP300, EPB41L1, EPHX1, ERBB3, ERRFI1, ESCO1, ESYT2, EVA1C, EZR, FADS2, FAF2, FANCA, FANCI, FBXO17, FBXW4, FCGBP, FCHSD2, FDPS, FGB, FGL1, FILIP1,
FLNB, FNBP4, FNDC3A, FRMD3, FTH1, FTL, FYCO1, GANAB, GAPDH, GBE1, GCLC, GCLM, GCNT2, GCNT3, GEN1, GLIS3, GMDS, GNB1, GNPDA1, GOLPH3L, GPC6, GPD2, GPR135, GPX2, GRAMD1A,
GRAMD1B, GTF2I, GTF3C2, HACD2, HDGF, HDLBP, HEATR1, HGD, HGSNAT, HIPK2, HMGB1, HMGCS1, HNRNPA2B1, HNRNPU, HNRNPUL1, HP1BP3, HSP90AB1, IARS1, IBTK, IDE, IGF2BP1, IGFBP4, IGSF11, IMMP2L, INO80,
INO80D, IPO9, IQGAP1, IQGAP2, ITFG1, ITGB5, JMJD1C, JUP, KANK1, KANSL1, KAT6B, KATNBL1, KIF11, KIF13A, KIF14, KIFC3, KLF5, KNTC1, KPNA2, KPNB1, KRT18, KRT7, KRT8, KRT81, KYNU,
LAMB1, LARP1, LARS1, LASP1, LATS1, LDHA, LDLR, LDLRAD4, LGALS12, LGR4, LIMD1, LLGL2, LMNA, LOC112694756, LPAR1, LPGAT1, LPP, LRP10, LRP8, LRRFIP2, LSM14A, LUC7L, MAP3K20, MAP7, MBTD1,
MCM8, MCPH1, MCU, MECP2, MED13, MEGF9, METTL16, MGLL, MGST1, MISP, MKI67, MLLT10, MLPH, MORF4L1, MRPS34, MRTFA, MSI2, MTCL2, MTHFD1L, MTUS1, MUC5AC, MUC5B, MUSK, MYADM, MYO10,
MYO18A, MYOF, NAA25, NAMPT, NCAPG2, NCOA2, NCOA6, NCOR1, NCOR2, NEDD4, NETO2, NF1, NFAT5, NFE2L2, NFIA, NFIB, NFX1, NHSL1, NINL, NOP58, NOSTRIN, NQO1, NRCAM, NRG1, NSD1,
NSD2, NT5C2, NUCKS1, NUP107, NUP160, NUP210, OPA3, OPHN1, OSGIN2, P4HB, PACS1, PAN3, PAPPA, PATJ, PCDH9, PCDHB16, PCED1B, PCSK6, PDE10A, PDE4D, PDE7B, PDE8A, PDLIM5, PER2, PFN1,
PHACTR4, PHF21A, PHGDH, PHLPP1, PIR, PLEC, PLEKHA6, PLEKHA7, PLS3, POC1B, POLK, POLR2A, PPP1R9A, PPP6R2, PPRC1, PRC1, PRKCA, PRKDC, PROCR, PRPF3, PRPF8, PRR11, PRRC2B, PTPN12, PTPRJ,
PUS7, RAB11FIP3, RAPH1, RARRES1, RASAL2, RBFOX2, RBFOX3, RBL1, RBM3, RBM39, RBPMS, RGS20, RHPN2, RIN2, RNF19A, RNF213, RPAP2, RPH3AL, RPRD2, RPS19, RPS29, RPTOR, RRM1, RUSC2, S100A11,
S100A4, SBF2, SCAF11, SCAF8, SCD, SENP6, SEPTIN9, SETBP1, SFPQ, SFXN5, SH2D4A, SH3D19, SH3RF2, SHANK2, SHLD1, SHLD2, SIPA1L3, SLA2, SLC12A2, SLC22A3, SLC39A11, SLC3A2, SLC41A2, SLC7A11, SLC7A5,
SLC7A7, SMC4, SMIM44, SNRPA, SNX5, SON, SPINT2, SQSTM1, SREBF2, SRRM2, SRSF4, SSH2, ST3GAL2, ST6GAL2, STAG2, STAT6, STK32B, SUCLG2, SUMF1, TACC1, TADA2A, TANGO6, TBC1D14, TBC1D5, TBC1D8,
TBL1X, TBX18, TCERG1, TCF12, TCF25, TET3, TFPI, THSD4, THSD7A, TKT, TLK2, TM4SF1, TM4SF20, TM4SF4, TMEM117, TMEM135, TMEM156, TMEM87A, TMOD3, TMPRSS4, TMSB10, TNFRSF10A, TNFRSF1A, TNRC18, TNS3,
TOM1L1, TOP2A, TOPBP1, TP53, TP63, TPCN1, TPI1, TPX2, TRA2A, TRAM1, TUBA1B, TUBA1C, TUBB, UBA2, UBE2R2, UBL4A, UGDH, UNC13B, UNK, USO1, USP36, UTP20, VDAC1, VPS13B, VPS35L,
WAPL, WDFY3, WIPF1, WWC1, WWTR1, XPO1, YAP1, YARS1, YWHAE, YWHAQ, YWHAZ, ZBTB20, ZBTB4, ZFHX3, ZFR, ZFX, ZMYM4, ZNF146, ZNF207, ZNF346, ZNF609, ZNF618, ZNF644, ZNF652, ZNRF3
